Organism: Homo sapiens
Source: Enrichr library LINCS L1000 Chem Pert
Set type: genes differentially expressed after treatment with a drug or compound
Resource: https://clue.io/

Up-regulated or higher (110):
- ABAT (4-aminobutyrate aminotransferase)
- ACAT2 (acetyl-CoA acetyltransferase 2)
- ACSF2 (acyl-CoA synthetase family member 2)
- ACSL1 (acyl-CoA synthetase long chain family member 1)
- AKR1C1 (aldo-keto reductase family 1 member C1)
- AKR1C2 (aldo-keto reductase family 1 member C2)
- AKR1C3 (aldo-keto reductase family 1 member C3)
- ALDH3A2 (aldehyde dehydrogenase 3 family member A2)
- ALDH6A1 (aldehyde dehydrogenase 6 family member A1)
- ARMCX1 (armadillo repeat containing X-linked 1)
- BBOX1 (gamma-butyrobetaine hydroxylase 1)
- BHMT (betaine--homocysteine S-methyltransferase)
- BLNK (B cell linker)
- BLVRB (biliverdin reductase B)
- C14orf132 (chromosome 14 open reading frame 132)
- C1orf115 (chromosome 1 open reading frame 115)
- C5 (complement C5)
- CAT (catalase)
- CCDC69 (coiled-coil domain containing 69)
- CCL5 (C-C motif chemokine ligand 5)
- CCNG2 (cyclin G2)
- CDK14 (cyclin dependent kinase 14)
- CDKN2C (cyclin dependent kinase inhibitor 2C)
- CEBPA (CCAAT enhancer binding protein alpha)
- CES1 (carboxylesterase 1)
- CFB (complement factor B)
- COL4A3 (collagen type IV alpha 3 chain)
- CPA3 (carboxypeptidase A3)
- CSTA (cystatin A)
- CX3CR1 (C-X3-C motif chemokine receptor 1)
- CXCL12 (C-X-C motif chemokine ligand 12)
- CYP1B1 (cytochrome P450 family 1 subfamily B member 1)
- DEFB1 (defensin beta 1)
- DIXDC1 (DIX domain containing 1)
- EFS (embryonal Fyn-associated substrate)
- EPHX1 (epoxide hydrolase 1)
- ERBB2 (erb-b2 receptor tyrosine kinase 2)
- FADS1 (fatty acid desaturase 1)
- FADS2 (fatty acid desaturase 2)
- FEZ1 (fasciculation and elongation protein zeta 1)
- FGFR2 (fibroblast growth factor receptor 2)
- FGFR3 (fibroblast growth factor receptor 3)
- FGG (fibrinogen gamma chain)
- FHOD3 (formin homology 2 domain containing 3)
- FOXO4 (forkhead box O4)
- GATM (glycine amidinotransferase)
- GDPD5 (glycerophosphodiester phosphodiesterase domain containing 5)
- GJA1 (gap junction protein alpha 1)
- GLUL (glutamate-ammonia ligase)
- GOLGA8H (golgin A8 family member H)
- GPER1 (G protein-coupled estrogen receptor 1)
- GPM6B (glycoprotein M6B)
- GSTA1 (glutathione S-transferase alpha 1)
- GSTA4 (glutathione S-transferase alpha 4)
- HBB (hemoglobin subunit beta)
- HLA-DQA1 (major histocompatibility complex, class II, DQ alpha 1)
- HMGCS1 (3-hydroxy-3-methylglutaryl-CoA synthase 1)
- HMOX1 (heme oxygenase 1)
- HSPA2 (heat shock protein family A (Hsp70) member 2)
- ID2 (inhibitor of DNA binding 2)
- ID4 (inhibitor of DNA binding 4)
- IFIT1 (interferon induced protein with tetratricopeptide repeats 1)
- IRF9 (interferon regulatory factor 9)
- KCNJ16 (potassium inwardly rectifying channel subfamily J member 16)
- KMO (kynurenine 3-monooxygenase)
- LIMCH1 (LIM and calponin homology domains 1)
- LMO2 (LIM domain only 2)
- LSS (lanosterol synthase)
- LYST (lysosomal trafficking regulator)
- MAF (MAF bZIP transcription factor)
- MINDY1 (MINDY lysine 48 deubiquitinase 1)
- MYBL1 (MYB proto-oncogene like 1)
- MYO10 (myosin X)
- NMRK1 (nicotinamide riboside kinase 1)
- NPTX2 (neuronal pentraxin 2)
- NR3C1 (nuclear receptor subfamily 3 group C member 1)
- NUPR1 (nuclear protein 1, transcriptional regulator)
- OBSL1 (obscurin like cytoskeletal adaptor 1)
- OPN3 (opsin 3)
- PAH (phenylalanine hydroxylase)
- PBLD (phenazine biosynthesis like protein domain containing)
- PBX3 (PBX homeobox 3)
- PCDH7 (protocadherin 7)
- PCK1 (phosphoenolpyruvate carboxykinase 1)
- PDE4DIP (phosphodiesterase 4D interacting protein)
- PDGFD (platelet derived growth factor D)
- PHGDH (phosphoglycerate dehydrogenase)
- PIK3R1 (phosphoinositide-3-kinase regulatory subunit 1)
- PRKAR2B (protein kinase cAMP-dependent type II regulatory subunit beta)
- PSMB9 (proteasome 20S subunit beta 9)
- PYCARD (PYD and CARD domain containing)
- RRAGD (Ras related GTP binding D)
- RXRA (retinoid X receptor alpha)
- S100A8 (S100 calcium binding protein A8)
- SCGB1D2 (secretoglobin family 1D member 2)
- SEMA5A (semaphorin 5A)
- SH3BGRL (SH3 domain binding glutamate rich protein like)
- SIRPA (signal regulatory protein alpha)
- SLC16A2 (solute carrier family 16 member 2)
- SLC4A4 (solute carrier family 4 member 4)
- SYNE2 (spectrin repeat containing nuclear envelope protein 2)
- TF (transferrin)
- TFAP2A (transcription factor AP-2 alpha)
- TM7SF2 (transmembrane 7 superfamily member 2)
- TMT1A (thiol methyltransferase 1A)
- TNFSF10 (TNF superfamily member 10)
- TNS3 (tensin 3)
- UGDH (UDP-glucose 6-dehydrogenase)
- VAT1 (vesicle amine transport 1)
- XYLT1 (xylosyltransferase 1)

Down-regulated or lower (102):
- ACTA2 (actin alpha 2, smooth muscle)
- ACTG2 (actin gamma 2, smooth muscle)
- ACTN1 (actinin alpha 1)
- ADM (adrenomedullin)
- AKAP12 (A-kinase anchoring protein 12)
- ALDH1A3 (aldehyde dehydrogenase 1 family member A3)
- ALDOA (aldolase, fructose-bisphosphate A)
- ANXA3 (annexin A3)
- AREG (amphiregulin)
- ATP1B1 (ATPase Na+/K+ transporting subunit beta 1)
- BHLHE40 (basic helix-loop-helix family member e40)
- CALD1 (caldesmon 1)
- CCN1 (cellular communication network factor 1)
- CCN2 (cellular communication network factor 2)
- CD55 (CD55 molecule (Cromer blood group))
- CEMIP (cell migration inducing hyaluronidase 1)
- CEMIP2 (cell migration inducing hyaluronidase 2)
- COL10A1 (collagen type X alpha 1 chain)
- COL1A1 (collagen type I alpha 1 chain)
- COL1A2 (collagen type I alpha 2 chain)
- COL3A1 (collagen type III alpha 1 chain)
- COL6A3 (collagen type VI alpha 3 chain)
- CST1 (cystatin SN)
- CXCL14 (C-X-C motif chemokine ligand 14)
- CXCL8 (C-X-C motif chemokine ligand 8)
- DDX21 (DExD-box helicase 21)
- DLC1 (DLC1 Rho GTPase activating protein)
- DUSP5 (dual specificity phosphatase 5)
- DUSP6 (dual specificity phosphatase 6)
- EFEMP1 (EGF-like fibulin extracellular matrix protein 1)
- EGR3 (early growth response 3)
- ELK3 (ETS transcription factor ELK3)
- ENO1 (enolase 1)
- EPHA2 (EPH receptor A2)
- ERG (ETS transcription factor ERG)
- F2RL1 (F2R like trypsin receptor 1)
- FABP5 (fatty acid binding protein 5)
- FAM3C (FAM3 metabolism regulating signaling molecule C)
- FAT1 (FAT atypical cadherin 1)
- FHL2 (four and a half LIM domains 2)
- FILIP1L (filamin A interacting protein 1 like)
- FN1 (fibronectin 1)
- FOSL1 (FOS like 1, AP-1 transcription factor subunit)
- GCNT3 (glucosaminyl (N-acetyl) transferase 3, mucin type)
- GLRX (glutaredoxin)
- GMDS (GDP-mannose 4,6-dehydratase)
- GSPT1 (G1 to S phase transition 1)
- HBEGF (heparin binding EGF like growth factor)
- HES1 (hes family bHLH transcription factor 1)
- ICAM1 (intercellular adhesion molecule 1)
- IER3 (immediate early response 3)
- IFRD2 (interferon related developmental regulator 2)
- INPP1 (inositol polyphosphate-1-phosphatase)
- ITGA6 (integrin subunit alpha 6)
- ITGB5 (integrin subunit beta 5)
- JAM3 (junctional adhesion molecule 3)
- KRT18 (keratin 18)
- KRT23 (keratin 23)
- KRT8 (keratin 8)
- LGALS8 (galectin 8)
- MAFF (MAF bZIP transcription factor F)
- MARCKSL1 (MARCKS like 1)
- MCAM (melanoma cell adhesion molecule)
- MCL1 (MCL1 apoptosis regulator, BCL2 family member)
- MMP9 (matrix metallopeptidase 9)
- MYC (MYC proto-oncogene, bHLH transcription factor)
- NETO2 (neuropilin and tolloid like 2)
- NNMT (nicotinamide N-methyltransferase)
- NOLC1 (nucleolar and coiled-body phosphoprotein 1)
- NOP16 (NOP16 nucleolar protein)
- PHLDA1 (pleckstrin homology like domain family A member 1)
- PHLDA2 (pleckstrin homology like domain family A member 2)
- PLAT (plasminogen activator, tissue type)
- PNO1 (partner of NOB1 homolog)
- PNP (purine nucleoside phosphorylase)
- PRMT1 (protein arginine methyltransferase 1)
- PRSS2 (serine protease 2)
- RBPMS (RNA binding protein, mRNA processing factor)
- RCAN1 (regulator of calcineurin 1)
- RRS1 (regulator of ribosome synthesis 1)
- S100P (S100 calcium binding protein P)
- SERPINE1 (serpin family E member 1)
- SFRP4 (secreted frizzled related protein 4)
- SLC16A3 (solute carrier family 16 member 3)
- SLC39A14 (solute carrier family 39 member 14)
- SOX4 (SRY-box transcription factor 4)
- SPARC (secreted protein acidic and cysteine rich)
- SPRY1 (sprouty RTK signaling antagonist 1)
- SPTBN1 (spectrin beta, non-erythrocytic 1)
- SRPX2 (sushi repeat containing protein X-linked 2)
- STEAP1 (STEAP family member 1)
- TAGLN (transgelin)
- TFF3 (trefoil factor 3)
- TFPI (tissue factor pathway inhibitor)
- TFRC (transferrin receptor)
- TGFBR2 (transforming growth factor beta receptor 2)
- THBS1 (thrombospondin 1)
- THBS2 (thrombospondin 2)
- TM4SF1 (transmembrane 4 L six family member 1)
- TNFRSF12A (TNF receptor superfamily member 12A)
- TSPAN4 (tetraspanin 4)
- UCHL3 (ubiquitin C-terminal hydrolase L3)

Gene list: LJP005 HEPG2 24H-trametinib-10
